# Tcr Signals Tune Exert GSE129906 2

Organism: Homo sapiens
Source: Enrichr library RNAseq Automatic GEO Signatures Human
Set type: genes differentially expressed between conditions of a GEO RNA-seq study

Up-regulated or higher (250):
FTSJ3, PPIL1, CLN6, SLC1A5, UTP4, IRF4, CCT6A, TFEB, TLCD1, SLC16A3, HNRNPA1L3, TAGAP, BTG2, ALYREF, SEMA7A, PHB1, GPX4, EEF1E1, RBPJ, BBLN, NUP93, FAM110A, SERPINE2, SQLE, MRTO4,
PIM2, RNF43, TTC7A, POP1, MYO1B, CLIC4, ASNS, PSMB6, PSAT1, CD83, TPI1, SDC4, PSMA1, SRM, IFRD2, HSP90AB1, TUFM, ARL6IP5, SYNGR2, GTF3C6, PRCP, GPR137, BCL2L1, LANCL2, SSBP1,
CSNK1G3, BACC1, CD69, EPAS1, CCL20, PSME2, HIF1A, LPXN, BANF1, GADD45A, SLC41A2, POLR1B, EPOP, BIRC3, AARS1, FAM167A, FURIN, IL4I1, AHCY, RELB, IER5, NFKB1, RAB8B, NAB1, PARK7,
PSMA2, RP3-461F17.3, MTHFD2, NME1, STARD7, NFKB2, TNFRSF18, ADO, DPP3, DNAJA1, MTHFD1L, MRPL3, TNF, LTB, BCL2L11, ARMH1, PSMD1, PGAM1, GPR68, CRTAM, LINGO4, GADD45G, LPCAT3, MAT2A, ARHGAP31,
EIF5A, MGAT5B, CAV1, CYP51A1, HSPB1, DCTPP1, NOL10, RTRAF, WDR43, NAB2, CSF2, LYRM4, H2AC19, SLC61A1, NME2, SHMT2, TOMM34, SLC25A5, PSMD13, EGR3, PSMD14, LAYN, RAN, POLR3B, PSMC3,
PKM, SLC25A3, RCC2, DUSP4, IL2RG, PAICS, SHF, POLD2, NCS1, BCL6, PIM3, TNFRSF9, TRAF2, GAPDH, RPL22L1, CCT2, EIF3I, RTCB, NFE2L2, NDUFB2, NUP188, DCAF13, TNIP1, ETF1, PSMC4,
ILF2, TNFSF14, RGS16, KPNA2, HSPH1, FCGBP, CD59, GFM1, SLC16A1, LST1, IPO4, NR4A1, RORC, COX7B, TP53, NFKBIA, THEM5, FAM131C, KLHL5, CXXC5, GLRX3, AGRN, TOMM22, ZFP36L1, ECEL1,
BACH2, CCL4, PES1, BZW1P2, IGFLR1, APEX1, STARD10, VDAC1, NFKBIE, TRAF1, PRMT1, PSMA4, LACTB, PNO1, CCT3, EGR1, NDFIP2, SELENOT, PSMC1, CCL22, TBL1XR1, TRAF3, SLC7A1, MRPL14, PPA1,
ABCF1, NR4A3, EGR2, STAT1, NPM3, NR3C1, AD000671.6, DLD, CDK4, HNRNPA3, GARS1, GART, MRPS27, BATF, NXT1, ATIC, PRDX1, ATP5MC1, POLR1F, TRAF4, TARS1, PSMA6, BZW1, PSME3, SNRPG,
ENO1, EGR4, NINJ1, HMGCS1, NDUFA13, HSPA4, CDKN1A, NHP2, PSMA5, HNRNPA1, TTC4, IL27RA, SERTAD1, PIGW, IMPDH2, AAGAB, JUNB, HPRT1, IARS1, LTA, HSPE1, NECAP2, ADSL, SLA, FARSB

Down-regulated or lower (250):
SETDB2 GDF11 LPP R3HDM2 PNPLA2 PCOLCE ABCC5 MAP7D1 CBFA2T2 NAA16 KAT2B TRIM73 KRABD4 SNTB2 ZBTB37 GRAMD1C PXYLP1 ZFAND2B GOLGA8A PLA2G6 SIDT1 TCF19 CARF PRR12 NCOA6
CRYBG2 CIDEB FBXO44 PRKAB2 GTF2IRD2B HELB C22orf23 BIN2 C15orf40 LDB1 ING5 TNRC6C USP20 PHF1 SULT1A3 PITPNC1 ARID3B PIEZO1 ARHGAP45 SORBS3 THRA NLGN2 TK2 ZNF674 ZMAT1
SCRN2 TNRC6A ERCC5 CTC1 TMEM181 SUN1 USP25 PLCD1 SLC25A42 SBF1 OGFRL1 COLGALT2 CTSK ATP8A1 MARCHF9 RP4-669P10.19 ADCY7 RAP2B ANK3 GLI4 FRAT2 RNF44 DENND6A DOCK9 STARD9
TRERF1 SLC20A1 SYNM ITGA6 ERVW-1 LSS SIPA1 PLA2G4B GRAMD1A OBSCN ZNF236 CEBPD TSHZ1 DCAF15 LTK GDPD5 DGKH GVINP1 YPEL1 PIK3R5 PPM1K PARP10 SLC2A4RG CAMK1D NBEAL2
SGSM2 PFN1P6 PACSIN1 CUBN TMEM265 CTD-2207O23.3 TTC39B TBC1D10C PILRB ARHGAP4 RASSF7 LRRC45 PLXND1 ACSL6 ARRB2 NBPF15 POLI TRAM2 VAMP2 TRIM3 DGKD SH3GL1P1 GOLGA8Q CAPRIN2 CARD19
MSL1 LMF2 CDKN2D RP1-283E3.4 NUAK2 BLTP1 PLEKHG3 SH3GL1P3 GALNT3 RNPEPL1 CBX4 HIP1 ADAM22 HEMK1 TPM1 RNF125 CASP8 ZNF33A P3H3 CARD8 ZNF862 CPT1A OVGP1 PKD1 TPM2
AKR7L PCNX2 RBSN CFAP44 NLRP1 SIGIRR CABIN1 HCG27 CMIP ZNF25 TAF1 NOL4L MTERF2 BBS2 UNC5CL NLRC3 PLLP AHNAK INPP4A RGS14 LRP1 LRRC37B LINGO3 MEGF6 SLC26A6
FAM219B ANKEF1 FITM2 FAM8A1 SENP7 RASGRP2 ATOSA ZNF276 RASA3 PDE7A ULK2 IGLV3-9 SBNO2 APAF1 ZBP1 LMBR1L TPCN1 DNASE1 PHF2 ACSF3 DLG5 KLF2 PLOD3 PNPLA7 MIGA2
ZNF318 SMG1P7 CILK1 POU6F1 GOLGA8B IQSEC1 SGSH DGKE ANXA2R FLYWCH1 ITPR3 ZNF274 TSC22D1 DRC2 ABCA2 ANKRD13D MAFB SLC23A2 PDLIM2 PHF12 BTN3A1 SLC27A3 FLT4 LTB4R TRAF3IP3
RALGAPA2 MYO1F MLLT11 AGO4 ADCY9 ZNF337 ATP8B2 GAB3 TMEM79 NTN4 HELZ2 SLFN14 DOCK5 CHD3 IQSEC2 ABR KCTD7 RGL4 AP000347.4 SPECC1L-ADORA2A ABCA7 LPCAT4 DPEP2 C11orf21 MUM1

Study: GSE129906
